# Cyclosporin A-350 mg/kg in Corn Oil-Rat-Spleen-3d

Organism: Rattus norvegicus
Source: Enrichr library DrugMatrix
Set type: genes differentially expressed in rat or human cells and tissues after a compound
Resource: https://ntp.niehs.nih.gov/drugmatrix/

Up-regulated or higher (280):
Acp5, Acta2, Acyp1, Adamtsl2, Add3, Adgre5, Adora3, Akap17a, Akt1, Aldh3a2, Ap2m1, Apobec1, Arf4, Arhgap27, Arhgap45, Arhgdib, Arhgef18, Arl8b, Arpc1b, Arrb2, Atp13a2, Atp2b1, Atp5f1a, Bach1, Banf1,
Baz1b, Bcap31, Brk1, C17h6orf62-ps1, C1qb, Capg, Cblb, Ccl6, Ccnt2, Cct2, Cd44, Cd53, Cd74, Cdc50a, Cdk19, Cfl1, Chchd3, Chst10, Cic, Clec4a3, Clic2, Clic5, Clta, Cnn2, Coro1b,
Coro7, Cotl1, Cp, Cr1l, Cstb, Ctla2a, Ctsh, Ctsz, Cyrib, Ddx21, Dnaja2, Dnase1l3, Dstn, Dyrk2, Ece1, Eef1b2, Eef1g, Eef2, Eif3g, Eif3h, Ets1, Ewsr1, Fabp4, Fam120a, Fam193b,
Fam98c, Fbxl5, Fcgr3a, Fcmr, Fermt3, Fgl2, Fkbp5, Fmnl1, Fth1, Fuca1, Fyttd1, Galnt2, Glcci1, Glod5, Glul, Gmfg, Gnb1, Gngt2, Gpsm3, Grn, Gsr, Gsta3, Hck, Hmgb1, Hnrnpk,
Hrg, Hspa5, Ibsp, Id2, Ifngr1, Il16, Il18, Il2rg, Impact, Irf2bpl, Itgb2, Jak3, Jchain, Klf4, Kmt2b, Lamtor2, Lamtor4, Laptm5, Lck, Lcp1, Lgals3, Limd2, Lmbrd1, LOC120101643, LOC498277,
LOC685020, Lrg1, Lrp1, Lsp1, Ltbp4, Lyz2, Manf, Map2k1, Mau2, Mfge8, Mgp, Mmp2, Mob1a, MOBKL2B, Mxd4, Myadm, Mycbp2, Myh9, Myo1g, Myo9b, Nap1l1, Ndfip1, Ndufb8, Ndufs2, Nek9,
Ninj1, Nisch, Nlgn2, Nme2, Nop53, Npc2, Npy, Nr1h3, Nudt4, Ogt, Os9, Ostf1, Pabir1, Park7, Pcbp1, Pecr, Pik3cd, Pitpnm1, Plbd1, Pnpla2, Pold4, Pon2, Popdc2, Ppp1ca, Ppp2cb,
Ppp3r1, Prex1, Prkd3, Prpf38b, Prr13, Psmb4, Psme2, Ptcd3, Ptpn11, Ptpn18, Ptprc, Ptprj, Pts, Qki, Rab5if, Rac1, Rapgef5, Rasa3, Rassf5, Rbis, Rbm25, Rbm3, Rbm39, Rela, Rere,
Rnasek, Rnaset2, Rnf130, Rpl10, Rpl12, Rpl29, Rpl32, Rpl35a, Rpl6, Rps11, Rps15, Rps17, Rps20, Rps3a, Rps5, Rps6, Rps7-ps20, Rps8, Rpsa, Rrbp1, Rsrc2, RT1-DMa, RT1-DMb, Secisbp2l, Selenow,
Septin1, Septin9, Sh3bgrl3, Shisa5, Slc25a36, Slc40a1, Smad5, Smap2, Smpdl3a, Snrnp200, Snrpel1, Snw1, Snx2, Son, Spop, Stk10, Stk38, Sypl1, Tacr1, Tagln2, Tcf4, Tcf7, Tgoln2, Thada, Timp2,
Tln1, Tm9sf2, Tmed2, Tmod3, Tns1, Trim5, Tsc22d3, Tsc22d4, Txnip, Ubl3, Unc93b1, Uqcrh, Use1, Vdac2, Vegfa, Vim, Vmp1, Vrk3, Vsir, Washc3, Wbp1l, Wdr1, Ybx1, Zc3h15-ps3, Zc3h7a,
Zcchc7, Zfp219, Zfp36l1, Zfp36l2, Zfp638

Down-regulated or lower (320):
Abcb10, Abtb1, Actl6a, Akr1b1, Alad, Alas2, Alox15, Ankmy2, Anp32e, Anxa1, Apeh, Arf5, Arl4a, Asic3, Asns, Atad2, Atosb, Atp1b3, Atp5mc3, Atp5pb, Atp5po, Atp6v1c1, Aurkb, Babam2, Bcas2,
Bcl2l13, Bnip3l, Bola3, Bpgm, C18h18orf32, C1qbp, C1qc, Ca2, Calm2, Calm3, Cbx5, Ccna2, Cd36, Cd48, Cd63, Cdc25b, Cdc42, Cdc45, Cdca8, Cdk1, Cdkn2c, Cdr2, Cenpt, Cisd1, Ckap5,
Cks2, Clns1a, Cmpk2, Cops9, Coq3, Cpeb4, Creg1, Ctbp1, Cxcl12, Cxcl9, Cyb5a, Cycs, Dapk1, Dctpp1, Dek, Dhrs1, Dhrs11, Dlgap5, Dnajc24, Dnajc9, Dohh, Dusp7, Dut, Dynll1, Eef1e1,
Eif2s1, Eif2s3, Eif4e2, Eln, Emb, Fam111a, Fam117a, Fam174a, Fancd2, Fbxo7, Fcna, Fech, Fen1, Flna, Fn3k, Fsaf1, Furin, Gadd45a, Gadd45gip1, Gars1, Gata1, Gclm, Gda, Ggh, Ghdc,
Gins1, Gpcpd1, Gsta2, Gstt3, Gtf2b, Guk1, Gypc, H2ax, Hacd2, Haus4, Hbs1l, Hdac1, Hemgn, Hipk1, Hk1, Hmbs, Hmgb2, Hmox1, Hprt1, Hspe1, Idh3g, Ifit1, Ifrd2, Incenp, Ints14,
Irf1, Isca1, Kansl1l, Kat2b, Katnbl1, Kcnn4, Kel, Kgd4, Khk, Kifc1, Pnp, Kmt5a, Kntc1, Lage3, Lamtor1, Larp4b, Larp7, Ldha, Ldhal1, Lgals3bp, Lig1, LOC100912041, LOC120102456, LOC685548, Lrba,
Ly86, Lyar, Maf, Maf1, Mbd3, Mcm4, Mdc1, Mgat3, Micos10, Minpp1, Mki67, Mkrn1, Mmp14, Mob2, Mpp1, Mpst, Mrpl17, Mrpl28, Mrps12, Mrps5, Mrps7, Mxd3, Mybl2, Ncapd2, Ncaph2,
Ndufa5, Ndufb11, Nedd4l, Nedd8, Nfe2, Npm1, Nup210, Nup35, Nup93, Nxt1, Papss1, Parl, Pck2, Pcna, Pdcd6ip, Pfdn5, Pgam1, Pgm2l1, Phb2, Phospho1, Pip5k1b, Pld2, Plrg1, Pola2, Pole4,
Polr1h, Polr2g, Pop7, Ppa1, Ppp1cc, Ppp1r9b, Prc1, Prdx1, Prdx2, Prdx4, Prf1, Prg2, Prkag1, Prph, Prps1, Psma1, Psma6, Psmb10, Psmb7, Psmc2, Psmc5, Psmd11, Psmd5, Psmd6, Psme1,
Psmg1, Ptpa, Rab29, Racgap1, Rack1, Rec114, Rfc3, Rfwd3, RGD1561181, RGD1563521, RGD1564906, Rheb, Rhoc, Rmnd5a, Rnf10, Rnps1, Rpl23, Rpp30, Rps10, Rps19, Rraga, Rrm1, Rsad2, RT1-Da, S100a4,
Samd9, Sec11a, Sec22b, Selenbp1, Serbp1, Serpini2, Sf3b2, Shmt2, Skap2, Slc16a1, Slc48a1, Slc6a18, Slc7a7, Slpi, Smox, Snrnp27, Snx3, Sod1, Spc24, Spc25, Srd5a3, Ssna1, Stmn1, Stmp1, Stradb,
Sub1, Supt16h, Swi5, Tcf19, Tcp1, Tfrc, Timm23, Tle5, Tmcc2, Tmem14c, Tmem256, Tmem50a, Tmem97, Tmpo, Tnf, Top1, Tprg1l, Tpt1, Trak2, Trappc1, Trir, Tspan3, Tspan8, Ttc1, Tuba1b,
Tubb4b, Tubb5, Txn1, Tyms, Ube2b, Ube2l6, Ucp2, Urah, Urod, Usp18, Usp5, Vdac3, Vps51, Wbp2, Wdr45, Xpo7, Ybx3, Ypel3, Ypel4, Zfand6
